# Cell-essential genes in PC-14

Organism: Homo sapiens
Source: BioGRID ORCS
Library: Avana (CRISPRn, knockout, Cas9)
Format: Pool, negative selection
Genes scored: 17670
Analysis: CERES
Hit criterion: Score.2 (FDR) < 0.05
Study: Meyers RM (2017), PMID 29083409

To identify gene hits at an FDR < 0.05, ORCS estimated FDRs for the CERES Avana dataset using customized gold-standard positive and negative sets of genes. The custom positive set included genes essential in at least 90% of cell lines in both the CERES Avana dataset (PMID:29083409) and the 10 lines included in Bertomeu et al. (PMID:29038160). The custom negative set included genes essential in zero cell lines from one of the two datasets and in <=10% of the other dataset.

Hits (2135):
POLR2L, RAN, PSMA6, SNRPD1, PSMD14, PSMA1, YRDC, POLR3A, EEF2, GINS2, KIF11, SMU1, UTP4, CDK7, RPS20, SARS1, EIF2S1, PAFAH1B1, SS18L2, PSMB3, WEE1, POLR1C, CDC123, RPL12, ETF1,
YARS1, BUB3, MASTL, KPNB1, SF3A1, SNRPF, MYC, DPAGT1, AIRIM, PSMD7, RRM2, RFC3, TUBB, POLR2I, PHF5A, PSMB5, CLTC, CDC16, RPL23, ATP6V1F, PPWD1, CCT3, SRSF2, TOP2A, VCP,
RPL18, LSM2, SNRNP200, RNGTT, PRPF19, POLR3B, CDK1, POLR2E, MAK16, LUC7L3, ATP6V1B2, RPS6, TXNL4A, NUP43, DONSON, RPL4, ATP6V0C, EIF3A, DBR1, SNRPB, RPL7, CLNS1A, ZPR1, DYNLRB1, CDC27,
NCBP2, INTS11, NEDD1, RPL37, XAB2, TBC1D3C, PSMA3, ALG11, RRM1, LTO1, WDR18, PDRG1, POLR3H, ADSL, CHAF1B, MMS22L, COPB1, CDC45, RPLP2, WDR43, NARS1, NIP7, SBDS, THAP1, UBL5,
POP5, PCNA, WDR82, SEC13, SF1, RUVBL1, ANAPC11, CCT4, PSMA4, NEDD8, NUDT21, UTP15, TRMT112, RPL27, U2AF1, TRNT1, AARS1, RACK1, CENPW, FAU, FARSB, CAPZB, CHEK1, EXOSC8, ESPL1,
SF3B4, RPL11, ANKLE2, VPS25, SOD1, RFC2, PDCD11, RPS13, RPS29, PPP1R12A, HNRNPK, RABGGTB, RPL10A, SCAP, DDB1, BUD31, DDX49, PFDN2, RPS11, RBM8A, MIS18A, UBTF, RPL27A, KARS1, PRPF8,
ATP1A1, DTYMK, SSU72, ZMAT2, DHX37, PSMA2, HSPA9, RSL24D1, RPL9, PUF60, URB1, CHMP6, POLR2B, PELP1, MVK, SNRPD2, PSMD4, SNAPC5, CENPN, BRF2, DDX55, PRELID1, PSMA5, RABGGTA, HAUS1,
POLR2A, MTBP, DDX24, NUF2, BIRC5, WARS1, MCM5, CDC23, SRP54, XPO1, DDX54, GINS1, RPA1, NCAPG, SUPT6H, SNRPA1, SF3A2, RPP21, PWP2, RPL14, NOP58, PLK1, ARL2, KIF18A, WDR12,
POLR2J, PCBP2, SYS1, ELOB, TUBGCP2, RUVBL2, NELFB, AFG2B, DHDDS, SPC24, GTF2A2, DUT, LRR1, ELP6, TRIAP1, RBM22, ELL, MED8, SNAPC3, ELP3, CDC20, RPS16, RBM14, TPX2, SNAP23,
TIMM10, POLE2, TARS1, DNAJC17, ISCU, CHMP2A, GGPS1, PSMG4, RPS15A, POLD3, GPN1, LYRM4, PSMB4, TRAPPC3, SDE2, XRCC6, CDCA8, NUP85, PSMB6, SNRPE, SAE1, NUP93, RPP40, PRPF38A, PGD,
RRP12, SF3B1, ECT2, TCP1, SF3B3, SMARCB1, UBE2N, ATP6V0B, DDX10, CPSF1, NOL10, CIAO1, CCT2, ATP2A2, DTL, RPLP0, CDC5L, PRC1, RPL3, SNU13, ACTL6A, DHX8, COPS5, ALDOA, COPA,
PFDN6, ATP6V1G1, CTCF, NCAPH2, DHX15, USP36, POLD1, SRSF3, GUK1, CKAP5, METTL16, EMC3, HAUS5, RTCB, RPL19, SNAPC1, SRP14, ATP6V1A, SF3B5, RCC1, RPS19, RPS9, RPL5, NCBP1, SMC2,
INTS3, TBCB, POLR1A, AURKA, CARS1, RACGAP1, YJU2, TRRAP, MTREX, LONP1, RANGAP1, KIF23, ARIH1, TONSL, GRB2, PSMD6, MED30, CRNKL1, CPSF2, PPP4C, URI1, TUBG1, U2AF2, MED11, ALG2,
CENPK, TSR1, RNPC3, GTPBP4, CPSF4, BUB1B, CDIPT, CFAP298, NAE1, POLE, LSM7, CIAO3, PSMC5, HNRNPC, WDR77, RPL8, TIMELESS, DNM2, SPOUT1, SEC61A1, GINS4, NOC3L, COPS6, WDR75, GPN2,
POLR2D, TFRC, TAMM41, DDX56, PAK1IP1, HYOU1, TXN, ANAPC2, MAD2L2, TBC1D3H, CDK9, NUP133, DCLRE1B, TBCD, HEATR1, EIF1AD, INTS6, WDR5, CNOT3, POLR3F, OSGEP, PSMC3, TINF2, NRDE2, EIF4A1,
PSMA7, WDR7, EIF3I, RPE, CRCP, TRAPPC1, AURKB, WDR55, ZMAT5, ANAPC4, SNRPG, BUD23, DAD1, MMS19, COPB2, IMP4, ARMC7, LSM8, NSF, PRPF31, MTOR, RAD51, RPL7A, NUTF2, PRIM1,
SENP6, CCT8, RPL24, RPL17, RPL32, POLR3K, USP5, RPL18A, INTS9, CPSF3, PRPF6, RPS23, FBL, DPH3, PCBP1, RPL31, RPA2, SAP18, IARS1, RPP30, PSMD13, RPS17, SPC25, PRPF38B, MDN1,
NCAPD3, QARS1, PRMT5, NOP10, SMC3, UBR4, TRPM7, CLP1, EIF3G, SNRNP35, RPAIN, TRAPPC4, SCFD1, TARDBP, TBCA, CENATAC, CSE1L, SNRNP25, NOP16, ACTB, DDX41, NOL9, PSMD3, SLC39A7, RPA3,
PHB1, TAF1C, ELP5, SNAPC2, GMPS, SNRPC, PFDN1, NAA50, SRSF11, ABCE1, CTPS1, RPS24, PIK3C3, ADAT2, YARS2, UTP20, TTC27, CHCHD4, POLR1B, EFTUD2, RIC1, NIFK, NUS1, RPRD1B, RPS28,
WDR74, NOP56, CDC37, SRSF7, ORC6, DMAP1, CHERP, DHPS, SEH1L, CDC7, RAD21, PI4KA, RBBP5, VARS1, PRMT1, NRBP1, NDC80, TAF6, MRTO4, URM1, EIF4A3, GPN3, NLE1, EIF3CL, GEMIN5,
ATP6V1E1, SON, GTF2B, GET3, RPS5, MBTPS1, KRR1, GSPT1, SNRPD3, PDCD2, PPIL4, MCM2, METTL14, DICER1, SBNO1, CENPT, TOMM22, AHCTF1, RPP14, SFPQ, HARS1, BANF1, GAPDH, RSL1D1, UBA3,
PSMC1, MED4, PES1, TANGO6, ESS2, EPRS1, PPAN, POLR2C, AP2M1, UPF1, SRP72, RPL38, PTPN23, CCNK, IK, RFC5, NAA15, MARS2, SF3A3, PPP2R1A, FDXR, PGS1, PAICS, RFT1, GMPPB,
EMC7, PLK4, CNIH4, ANAPC1, MIS18BP1, SRBD1, NOL6, SGO1, ACO2, GET1, RPN1, DHFR, RPS25, PKM, CCND1, XRN2, RPTOR, EXOSC10, METTL1, BYSL, VPS18, ALG1, PYROXD1, SMC4, RBM25,
EIF2B3, NDOR1, GNB1L, ILF2, HAUS4, EIF2B1, ANAPC15, DDX47, FOXD4, OIP5, SRSF1, RPAP1, DCTN5, TOP3A, HAUS6, SRRM1, ANKRD49, PPA1, PSMC6, PCF11, USPL1, RPS3, DHX33, RAB10, TUT1,
SNW1, EIF5, FNTB, WBP11, YPEL5, COPG1, AQP7, EIF4E, SREBF1, THOC7, SNF8, PRELID3B, TPI1, NFS1, SUPT16H, PSMB2, RPL37A, ISY1, LETM1, ERH, RPS14, MRPL21, TUBA1C, BMS1, PHB2,
ELP2, GEMIN6, EXOSC5, SF3B2, NAPA, RMP64, RPS8, MFAP1, UBE2L3, GTF3C6, CSNK2B, KIN, SNRNP70, LSM3, CTDP1, VMA22, PPP2CA, CDT1, YKT6, MCM4, HSPD1, CACTIN, IPO7, ZBTB11, SSRP1,
ELP1, MAD2L1, BORA, NACA, IMP3, ZNF830, GINS3, WDHD1, PLRG1, DYNC1H1, RPL13, NOC4L, HSPA5, PPAT, IARS2, CHAF1A, COPS4, CWC22, UBA2, GTF2A1, RAB6A, NMD3, NOP2, RPL36, IPO13,
EIF6, RNMT, RAE1, UPF2, RRS1, SDHB, SLU7, SAP30BP, DCTN2, PELO, AFG3L2, TTI1, YEATS4, CIAPIN1, EXOSC2, COPS3, RPL23A, DCTN6, COPE, HSPE1, SUPV3L1, HNRNPM, MOCS3, NOP9, PCID2,
MCM7, SYMPK, MCM6, RPS15, EIF2B4, CHD4, IPO11, RBBP6, PSMB7, TOMM40, RPS18, EIF5A, PPIL2, TAF5, GTF2E2, ECD, TSEN54, CTU2, POLR2K, RPS27A, TPRKB, TKT, ZNF207, RIOK2, SASS6,
DHODH, RRP1, SNRNP27, RAC1, ERCC2, NVL, TTC4, CCNA2, UBAP1, MARS1, UBE2F, INCENP, MCM3AP, CIAO2B, RPF2, TNPO3, VPS28, HEMK2, H2BC11, CFL1, NAT10, ACTR1A, PGAM1, DCTN3, PPP1R11,
CMTR1, PSMD11, POLR2G, TMA16, ALG14, TOE1, CUL2, BRD4, RAD9A, DOHH, WNK1, TERF2, EP400, UTP3, YY1, XRCC5, DDX42, ATIC, AK6, SKA3, EIF3E, EIF2B2, NCAPG2, DNAAF10, UROD,
TICRR, POLR1H, WDR1, MED17, POLR1E, NPLOC4, TUBGCP4, SHQ1, UMPS, PPP1R8, GOSR2, EXOSC1, CDC6, HMGCR, TBL3, NAA20, RBM19, DDOST, RPLP1, METAP1, SMG6, AP2S1, GNL3, DARS1, ACTR6,
SLC7A6OS, NMT1, PSMD2, KRI1, MSTO1, EFL1, ACTR10, SMNDC1, EIF3D, SUPT5H, SACM1L, CFAP20, NOB1, RPL26, VPS33A, CTNNBL1, HINFP, PRPF40A, H3C15, CEP43, RPAP2, EXOSC6, RBBP4, PMF1, LSM6,
TUBGCP5, AHCY, SYF2, INTS1, PPP6C, THOC5, ANKRD20A2P, USP8, PAM16, TXNL4B, BCS1L, RTF2, VHL, CYCS, ACTR2, ILF3, HNRNPL, KDM2A, SMN2, TRAPPC8, CMPK1, COPZ1, UQCRFS1, WDR3, VMA12,
TARS2, POLR2F, NRF1, GTF3A, POLA2, PPP2R3C, TRAPPC11, PMPCB, ROMO1, HAUS3, NUP205, ZCRB1, ATP6V1D, EXOSC4, GRWD1, UBE2I, CAD, GTF2E1, EAF1, NSA2, CSTF1, TLN1, INTS7, CYC1, SRFBP1,
TBCC, METTL3, RPL15, TFIP11, PPIE, SLC4A7, TSPYL5, FCF1, ACIN1, PAXBP1, SRP68, PREB, LSM4, UBA52, TRMT5, TIMM13, CDC73, ZC3H8, KANSL3, CFLAR, UTP23, GARS1, ACTR1B, RBM39, VPS13D,
RBMXL1, MED6, NUP98, PSMG3, RPS12, BANP, MTPAP, CUL1, POLR3C, AARS2, ANAPC5, RPL35, TOP1, UQCRC2, HMGCS1, HSPE1-MOB4, ICE2, CCAR1, UQCRH, EIF3B, MED26, KTI12, MFN2, VPS45, FBXO5,
ZNF492, POLR3D, PABPN1, ARCN1, FARSA, PPP1R15B, GNL2, TAF10, TUBGCP3, CHCHD1, PPP1R10, NOP14, DIS3, SF3B6, PSMD1, NSMCE1, RPL34, DNAJC11, PWP1, TRAPPC5, ILK, ESF1, PFAS, UBIAD1, CRLS1,
ACTR8, CCNH, PTCD3, KAT8, EMC1, BRIX1, CDC40, MED18, DPH6, GRPEL1, STX5, COG3, RPL6, UFD1, VMP1, EARS2, EBNA1BP2, CENPA, EWSR1, MAT2A, SNUPN, KCMF1, COX7C, DYNC1I2, HARS2,
EEF1G, GPS1, TOMM20, ZNHIT3, RAD51D, GGTLC2, GLMN, ZNG1B, PSMD12, POLR2H, ANLN, PKMYT1, CDK11A, RABIF, EIF3F, SIN3A, MRPL10, SART3, ZNHIT2, WDR4, SLC35B1, CTR9, RPS3A, MPHOSPH10, MRPL57,
EXOSC7, RBBP8, ZBTB35, PMPCA, HIRA, VPS41, SKIC8, EEF1A1, NUP160, NAPG, AQR, ST20-MTHFS, CYB5R3, COASY, MRPL39, TSG101, WWTR1, CSTF3, BRF1, ATP6V1H, SLC7A5, POTEG, GBF1, RCL1, LARS1,
THG1L, RARS1, RPS27, SNAPC4, RAD17, HSCB, UNC45A, NUBP2, FAM25G, COPS2, TPT1, NUBP1, PPCDC, SEC61G, AGAP5, JAZF1, RRN3, NUP107, MYH9, UBE2H, CINP, WDR26, EIF1, TMEM258, SKP1,
AGAP6, WDR25, H2BC13, RBM48, QRSL1, TUBGCP6, CENPH, HNRNPH1, POLD2, VEZT, MRPL43, CYB5A, NUDC, DDX23, SMC6, TAF7, ENO1, SARS2, MED7, BDP1, ZNF676, EFR3A, MRE11, ATP6V1C1, RARS2,
PRPF3, SPDL1, PEX26, LTV1, MRPS14, PSMC2, RPS7, RBX1, RFK, EIF3M, GART, UQCRB, NHP2, HJURP, TIMM44, PSMB1, MNAT1, UXS1, MRPL33, NOL12, HAMP, PTPMT1, CHORDC1, MVD, DDX51,
GTF2H4, TTK, MRPS21, PSMC4, NAMPT, SEM1, SDAD1, DDX18, UTP18, GJA3, AFG2A, BOP1, RBM17, CEBPZ, PPP1R2, HDAC3, MCMBP, DCPS, MED22, FIP1L1, DDX59, TTI2, SDHC, LARS2, PDAP1,
RTRAF, CRKL, FEN1, SMG1, RPIA, CENPC, TACC3, TIMM9, MIS12, PPP1R7, PAF1, MRPS6, CNN2, NELFCD, NXF1, NAA25, STRAP, ATR, DDX20, RRP7A, RNPS1, POLR3E, LSM5, ZNF559, CCNB1,
TOPBP1, METAP2, PNPT1, ACSL3, AHCYL1, GTF2H2C, MRPL15, COX17, EXOSC3, SLC25A26, RPL28, MTR, TEAD1, RTTN, TAF1B, SCD, VARS2, TSEN2, XPO5, CDCA5, ATRIP, KDM8, NFYC, TAF2, UBE2C,
HAUS8, GALP, SPCS2, ORC5, MEPCE, MRPL45, LSM11, MRPL4, GTF2H1, KRABD5, YEATS2, CHMP5, UBA6, CSNK1A1, ARID2, ELOC, MTHFD1, UTP11, MYO10, TUBB8, INTS8, PRPF4, CHMP7, MRPS16, INTS4,
POP1, INTS5, IPO9, TGS1, FARS2, IMPDH2, PMVK, NOLC1, RBM28, FPGS, POP4, MRPS23, RGP1, HYPK, MRPL12, NDUFS5, FECH, GFM1, PRORP, TIPIN, BCL2L1, LSG1, CHMP4B, BTF3, SLC25A3,
PFDN5, EGFR, GABPB1, TSEN34, ABCF1, SAMM50, OR4F4, ELAC2, TPK1, SKA1, LENG8, STIL, RPL7L1, COA7, RPN2, COPS8, HGS, RPL17-C18orf32, TBC1D3B, TWNK, KAT5, RRP15, SFSWAP, SPRING1, FIS1,
MAEA, SNRPB2, DSN1, PDPK1, TP53RK, TFB2M, EIF2B5, HSP90B1, PPARGC1B, RPS2, RPL36AL, YJU2B, SENP8, DET1, TRAIP, ADSS2, TPR, PNKP, FAM32A, UQCRC1, ARFRP1, RPP38, GPHRA, SNRNP40, NAA35,
SART1, ALG1L1P, EXOSC9, SMG5, DPH5, THOC3, USP37, RAD51C, CAP1, NELFA, MRPL38, CCDC174, EEF2KMT, ORC3, PNN, BIRC6, COG2, SSB, COA6, PRKRA, CCT5, TMED7, RIOK1, PHAX, CERS2,
RHOA, DR1, ANAPC10, WDR70, SMARCE1, NUP54, FAM86B1, ARHGEF7, TUBA1B, UBE2D3, PABPC1, RPS21, NOL11, PDCD5, PGM3, EIF3H, URB2, SRP19, DNAJC8, JMJD6, BUB1, NCAPH, FTSJ3, XRCC2, MRPS12,
MRPS24, ATP5F1B, NUCLEOLIN, DAP3, MCM3, STRN, NUP214, GTF3C2, NSMCE3, CEP131, ATP5MF, RPF1, MRPS11, SDHAF2, ZBTB17, PSMG2, EXOC1, ALAD, ZNF236, SMARCA4, ARGLU1, IFITM3, RPSA, NOTCH2NLA, DNLZ,
C9orf78, MRPS27, EIF4B, VPS51, HSD17B12, THOC1, OR5K2, OSTC, XRCC3, DHX9, DDX6, OGDH, MRPS9, MRPL27, VIRMA, UBE2G2, SDHA, GEMIN4, C19orf53, DHX16, GCN1, ANAPC13, OTOP1, UQCC1, NUCB1,
LCE1C, U2SURP, TEAD3, RHEB, PTBP1, ATP5F1D, MED20, WDR33, SDHD, PPA2, RFC4, SUGP1, NDUFB3, TCOF1, USP39, EXOC5, LEMD2, FAF2, MRPL20, NUP88, GMNN, CXXC1, DDX27, COX5B, PRDM10,
ZCCHC9, CNOT1, NUP35, MRPL55, IFITM2, MYBBP1A, LRRC37A3, ZC3H18, AKIRIN2, POLRMT, DNAJC9, UTP6, WDR24, INS, GTF2H3, SNRNP48, AMD1, H2BC14, COX15, HMBS, ARPC4, INTS2, OR1J1, NOC2L, UAP1,
TYMS, MLST8, BARD1, CWC25, OR7A17, SGF29, ZNF574, RTF1, SPAG5, GOLGA6A, ORC4, MIOS, VPS37A, CCT7, NDC1, KANSL1, TEX10, DDX52, SNRPA, DPH1, GATA3, ADRM1, BRCA2, REV3L, GAK,
ATP5F1E, RPAP3, COX5A, PDCD6, LINC03124, ARPC3, FNBP4, TELO2, CPSF6, ZNF317, PFN1, LAMTOR3, DDX1, RGPD6, GABPA, GEMIN7, HMGN2, MRPL18, ATP5F1A, HLA-C, IDH3A, H2AC20, SLC7A1, ATF4, PEX6,
PPP1CB, DENR, CRIPTO, MRPL34, MED9, VPS29, FNTA, NBAS, MMACHC, SLC25A19, PEDS1-UBE2V1, NDUFB7, DDX19B, ATP5ME, DNAJA3, TAF8, FMC1-LUC7L2, DSCR4, STX18, EIF4G2, DHX29, NOP53, TSLIG1, PKN2, SNIP1,
CLASRP, PRKRIP1, NCOA4, PTPN11, RANBP2, CPOX, PSTK, PSMD8, NDUFB8, GLRX5, LSM10, DCTN4, RBM42, UTP25, HNRNPU, CENPL, SPCS3, SEC63, TSLIG3B, SPRTN, ZNF217, NKAPD1, ORC1, CCDC86, BCAS2,
TMEM127, SEC23B, TERF1, NUP62, C1D, SUMO2, ELOVL1, KLC2, VPS35, NBPF3, MRPL53, TICAM2, ZSCAN20, FBXW11, NDUFAB1, MRPL23, MYADM, DDX11, KIF20A, DIMT1, NPM1, UGP2, AATF, COP1, DDX21,
H3-3A, CHGA, ZNF335, WDR46, ZNF407, MRPS18A, GTF3C5, NR2C2AP, EMC2, COX6C, H2BC6, NPAT, SRP9, RFFL, POLR1F, RPS10, EXOC7, GFPT1, CCDC59, DHFR2, NDUFA11, DLG5, MCRS1, LIMS1, MYBL2,
DNM1L, HMGB1, ZNF253, TOR2A, TPP2, CEP85, MRPS35, UQCRQ, INTS12, EPN3, BCLAF1, LARP1, DOLK, UBE2S, DCAF15, DARS2, ETFB, PPRC1, MRPS22, BRCA1, ADAT3, GTF2H2, MZT1, RPS19BP1, DCUN1D1,
CDC42, FDX2, TRAF2, DCTN1, SMC5, H2BC4, CWC27, NBPF11, UROS, NCAPD2, EIF4G1, SRSF6, TFAM, MRPS7, MRPL16, UQCC2, NDUFB6, MTG2, NOL8, CCT6A, MRPL14, LRRC37B, H2AX, RAB7A, GNPNAT1,
TAF1A, COQ4, ARMC5, ZNF468, SEPHS2, SUCO, GTF3C4, SPATA31A6, NFYB, PIK3R4, CPNE7, INTS14, CTU1, NSMCE2, RBAK-RBAKDN, USP7, TRMT61A, SPDYE1, RNF4, HSD17B4, GFER, ATP5PB, CCNL1, WTAP, RRP9,
WASHC2C, TMX2, ACOX1, PTPA, BTF3L4, ZNF254, NGDN, COA5, 729574, LAMTOR2, MARK2, ARID3A, RNF168, SPTSSA, VPS16, TTC1, EIF5AL1, MRPS25, DPH2, UBE2M, MRPL35, NDUFS1, USE1, DNTTIP2, PC,
SAMD4B, PSMG1, ATXN7L3, RPL30, POU5F1B, FUBP1, CFD, NBEAL1, PRPF18, PPAN-P2RY11, MRPL49, POGZ, MRPL9, SYT15, TAF1D, DDA1, PYM1, WBP1L, DHX36, IYD, BUD13, PRRC2A, YAE1, LIAS, USF2,
CAMLG, ZNF382, SEPHS1, ISG20L2, SUPT4H1, THAP12, EXOC4, PEX2, UBC, FBXO11, ERCC3, EIF3J, FKBPL, ZNF284, NSL1, GAR1, NOL7, KPNA6, MRPS18B, PFDN4, CNOT2, ATP5F1C, MRPL17, EMC4, ZNG1E,
DBF4, TECR, MCL1, PPIH, PPP4R2, CEP192, OR7A10, UNC50, NUMBL, WAPL, LAMTOR1, MKNK1, SCAF4, GTF2F2, NUP153, OR1E2, PSME1, PPY, PCYT1A, IFT70A, TIMM23, SURF6, ALYREF, RNF8, YBX1,
PEX1, PPIL1, MRPS5, PDCD7, PSD4, EXOC8, MRPL54, KRTAP4-2, EXOC2, SEC62, OR7D4, MRPL40, NPEPPS, FLOT1, KIF20B, SEC16A, EIF2S2, ZNG1C, EPC2, CDAN1, HAUS2, OPA1, DNAJB12, SMARCC1, SRF,
DUXA, STX4, TIMM29, PXN, NELFE, PRPF39, POLG2, CYFIP1, VPS72, TSFM, CHMP3, MYO1H, PDE4DIP, CENPE, TRMT6, OLFML3, TEDC1, PPIA, ZFP69B, BRAT1, TMEM82, UQCR10, TMEM41B, C1QTNF4, E4F1,
NARS2, ALAS1, ASH2L, ALG8, ZNF442, PGGT1B, STRIP1, CENPS, TNPO1, H3C13, KCNJ4, PDCL, CFDP1, KNL1, MRPS10, OR51E1, SRCAP, NDUFA8, COG4, ARPC2, EIF5B, SLC39A10, VPS54, LENG1, H2AC12,
ELOA3BP, FAM133B, LAMTOR4, TSC22D2, TUBD1, MGAT1, KANSL2, CHD8, FERMT2, ZNF728, GRHL2, MRPL28, NDUFA2, OR2T3, ZSWIM8, KDM4A, GTF2F1, CENPP, SIGLEC14, FGF10, MED21, CDC26, ZFP90, RMI1, ATP6V0D1,
EEF1B2, GTF3C3, CASC3, OR4S1, DDX39B, DDX19A, KATNB1, TMED8, CADM4, TMSB10, VPS26A, MRPL46, RARRES2, DLG1, GSDMA, RRAGC, FH, PIK3CA, COX6B1, TNNI3, ZDHHC17, NDUFA6, PTK2, CPAMD8, COG6,
UFM1, NSRP1, LAIR1, SYNPO2L, COG1, PISD, FLII, SAP130, TUBA1A, FXN, SLC39A5, CCDC106, ZNHIT6, SULT1E1, RPL41, LRPPRC, YTHDC1, ASB4, NLRP13, COX19, RPL13A, KEAP1, DYNLL1, INTS15, GOLGA8N,
FSAF1, STK40, RNF20, CUL3, POLG, ITGB7, NOPCHAP1, STON1-GTF2A1L, ACTG1, SDC1, CDK2, CBX1, ARRB1, SETD2, MTRNR2L1, NDUFB4, AAAS, OXA1L, TP53, MED28, SEC31A, ZFP1, CCDC144A, TBL1XR1, MRPL41,
NSUN4, TRNAU1AP, NRDC, CCDC9, HUS1, PPP1CA, TMEM167A, MICALL1, HOXA13, NDUFS3, KIR2DL1, MRPL13, TMEM184A, GOLGA8K, RCC1L, GTSE1, TNNT2, YME1L1, H2AZ1, CYP2A13, KCNC3, TADA3, NDUFAF8, LSP1, GSTT2B,
KRTAP5-7, PEX10, TAPT1, MED1, RPL29, TUBA3D, TNNT1, THAP11, CWF19L2, TBCE, FOXD4L6, SEPSECS, SETD1A, DDX46, CACNB3, ATXN10, TAF3, RUMY2, MED29, WAC, DPF2, PDCL3, ZNF480, TIMM17A, GRAMD1A,
TUBA4A, TRAPPC13, CHD1, RSU1, AAMP, ZNF33B, SRPRB, ARMC6, ANTXRL, GET4, NCKAP1, PPCS, PUM1, TNS3, NFE2L2, RBSN, ZFC3H1, GPATCH1, SRRM4, MRPS26, MRPS31, OR8D1, CALM2, ADAM11, ZNF816-ZNF321P,
BNIP1, VRK1, OR2T5, HOXD13, CDK4, COX16, TTF2, POLR1G, ATP5PO, BCCIP, CCS, MRPL2, HNRNPF, ARGFX, TRIT1, SYT1, NFRKB, TUBE1, TUBB4B, MRPL22, ERVW-1, PET117, OR2T4, KBTBD4, CSDE1,
ABHD17A, STXBP3, CNOT9, MPHOSPH6, H2AC4, SEC61B, PARS2, SLC3A2, RHOQ, MIPEP, NDUFAF7, PALM, ABT1, PALB2, CTAGE9, COX11, FASTKD5, DGCR8, AURKAIP1, DHX35, ATP5PF, CYS1, MRPS2, WSCD2, VCL,
COX4I1, DEK, GPRIN2, METTL17, SLC7A8, ZNF763, PDK2, TEAD4, LTB4R2, KRT10, CCDC159, PLA2G10, GNB2, LURAP1L, FAM219A, SLC9B1, H2AC13, UNC5B, SYT5, OR11H1, NUDT4, ZWINT, SUGT1, GPX5, ASPM,
SRRT, EIF3L, TAF6L, SSBP3, PEX12, TRPV3, KRTAP9-4, NAF1, CMKLR1, TUSC3, OR6F1, PRR5-ARHGAP8, FKBP3, WDR83, LST1, MTRNR2L8, DDTL, KIF14, PLEKHG3, FRG2, GTF3C1, ZSCAN5B, NDUFS8, GOLGA8R, KIF2C,
GEMIN2, BRD2, C19orf12, WASHC3, CEPT1, TPM2, LIN9, RNF25, SSBP1, MST1, MRPS28, BRD1, ZNF577, OR4E2, NCOA5, ANKS6, MRPS34, NAA40, RFPL4A, STAT5A, DLGAP5, MED27, ELAVL1, MARCHF5, TIGD1,
NPHS1, SLC35G6, GCSH, ASB3, ZNF14, RIC8A, GOLGA6L6, TCERG1, GPR61, WBP1

Cells: PC-14 (Lung Adenocarcinoma Cell Line)
Setup: Timecourse, 21 Days
Phenotype: cell proliferation
